Organism: Homo sapiens
Source: Harmonizome dataset GEO Signatures of Differentially Expressed Genes for Viral Infections
Set type: virus perturbation
Association: gene-virus associations by differential expression of gene following viral infection
Measurement: gene expression by microarray

Increased expression (300):
TJAP1, ILF3, ZNF579, TIMM29, ZCCHC14, RBM15B, LIN37, IP6K2, GGN, TRIM11, ZNRF1, TRIM44, YRDC, GUSB, ETV6, UBE2I, PRPF40B, CREBBP, PAFAH1B1, TMEM39B, MTHFR, LEMD2, TBCC, MST1, ATG4D,
PPRC1, SNAP47, GOLGA8A, TEAD3, TOP1MT, TEX261, YTHDF1, WHAMM, SFXN2, TRAF3IP2, GDF11, PARP6, TCP10L, MAU2, CHP1, ZC3HAV1, RELL2, CRAMP1, KLHL26, ZXDC, ELOA, PDXDC2P-NPIPB14P, BSDC1, ARFGEF3, IER2,
HCN3, CAMK2G, BOLA1, UBE2Z, BCS1L, PDK2, GUSBP1, NOX1, LUC7L, STIM1, ECHDC2, TRPV6, FOLR3, TMEM86B, RNF220, AKIRIN1, FAM219A, AMBRA1, DGKD, SPPL3, TMEM8B, ACO2, MAML1, RING1, CAMK1D,
DHX35, CBX7, TSEN54, SRSF6, PPP1R26, LARP1, RNF217, SAFB2, OSBPL5, STAT2, SLC35D2, NPR2, EYA2, SZT2, MAN2A2, ZNF276, ZNF142, PRKRIP1, ZNF317, CBX4, USP35, CYP1A1, RNF31, ZNF800, LOC399491,
SEPTIN14, PLEKHH3, PCP2, SNORA70, LARGE2, CMTM8, HOMEZ, IL15RA, SFSWAP, SLC6A6, ZNF589, ZNF132, TIAL1, HP1BP3, GGT7, NUP62, BRD2, TOB1, FAM174C, ZNF266, OTUD3, ZNF587, FAM193A, GHRL, INPP5K,
ZNF552, OR7E5P, POLDIP2, PPP1R9B, LMF1, ATP9B, ATP6V0E2, WDR37, PPP1R35, TUG1, UBAP2, HIVEP2, JMJD7-PLA2G4B, RUNDC1, DUSP1, ZNF652, SPATA2, FASTK, SAPCD1, DNAJC4, MDH2, SOCS3, ZNF212, PCOLCE, CLU,
AHCYL1, SORBS3, PIP4P1, CCNQ, CRTC2, TIGD7, IGLL1, MACROD1, NAT9, NEAT1, RNF44, SLC45A4, ELL, RTN3, ZNF134, FBXO46, LMTK3, HES1, MTG1, FAM120AOS, NKX2-8, PRKD1, POGK, TMC6, ZC3H4,
NLGN2, COX19, EIF4ENIF1, RAB40B, DVL2, NECAB3, ARHGEF10L, PYCR1, MARCHF9, SIRAL2, SDF4, UBE2MP1, DMPK, SUCLG1, ALOX12P2, NME3, ZNF394, PRSS22, NRBP2, MTARC2, TMEM88, EGFL7, GARRE1, TNFRSF14, MSL1,
PPDPF, KLRC3, CCNL2, INO80E, SLC12A9, UBE2G2, AGPAT3, PILRB, ZNF217, SIPA1L2, RALGAPA2, MAP3K9, GGCX, EIF2AK1, MBD6, APBB3, ZNF274, SMAP2, MRPL16, TAF1C, CSNK1D, NUAK2, PGGHG, NUP98, ENGASE,
TMEM127, SF3A1, LOC389906, AFG3L1P, C1orf56, CORO6, ZNF16, SRRM2, EXOC3, MCM9, ZNHIT6, ELAVL1, OSBPL2, DLG5, TMEM143, KCNK5, IRF2BP1, COX4I1, WDR6, NAGLU, TACO1, C2CD2, EP300, NAGPA, BCL6,
FCSK, PAQR6, ATG16L2, ASAP3, C14orf93, TBC1D24, GGA3, FCGRT, ZNF48, USP31, ZNF629, KDM5C, NBPF11, NMT1, SNHG11, CARD6, NFKBID, PPIL2, TLE2, BCL9, NOL3, GIGYF1, DENND5A, INO80, PHF2,
CABLES2, NCOA6, CLEC16A, RNASEK, MCL1, POU3F1, SELENOM, NKTR, DECR2, MTMR1, SULT1A4, IRX5, ITFG2, ABCB6, DYRK1A, VEGFB, ITIH4, SLC25A28, SIRAL1, PHACTR4, CARD19, SCRIB, KRTCAP3, GSTM4, WDR59

Decreased expression (300):
RBM28, DDX27, CAST, DERL1, LPGAT1, IFT20, GDAP1, MDH1, MAPRE1, USP14, ATG12, SBDS, VTI1B, NREP, YWHAQ, GMNN, BTBD10, TIMM23, PCMT1, RAN, PRKAR1A, LOC100133050, IFT54, EGLN1, GMFB,
TNPO1, LRRC57, SH3BGRL, VPS35, VAMP3, RHBDL2, RPP40, DPM1, MTX2, CHCHD3, PAIP2, TPM3, RBBP8, PSMD14, PHAX, SLC25A24, CIRSR, RPAP3, CHURC1, HSPD1, YIPF5, PSMC1, GPAM, TSPAN31, MDP1,
CCDC90B, DPH5, MED10, GPR180, TMEM45B, B3GNT5, LOC401052, UBE2L3, CLIP1, KPNB1, ABITRAM, PTGES3, PFDN4, BLVRA, PLPP1, PSMC6, SOAT1, SMC6, ODF2L, UBE2W, AAK1, PGM3, RB1CC1, MNAT1, NET1,
MAP4K5, IYD, ZFP14, DDX50, ETNK1, DSP, BLZF1, NCS1, ATP10D, SH3D19, SEPTIN2, TCEAL5, ARLN, S100A10, LNPK, HAT1, MRE11, TMEM14A, RYBP, NOP56, LOC283788, MORF4L1, TMEM154, ZC4H2, MOB1A,
EIF2S1, IFTAP, LARP7, CACUL1, PTBP3, DNAJB6, OIP5-AS1, MRPL22, PLEKHB2, HIPK3, SMN1, KLHL7, UEVLD, TTF1, HMGN1, CCP110, UFM1, CCT8, MRPS23, GNG12, GLO1, ACTR10, MB21D2, OSTC, RPE,
CASP7, ZMAT2, DPYSL3, AKTIP, SLC37A3, DNAJC19, TMEM67, PSMD10, ATRAID, YIPF6, AIMP2, ATG10, MGAT2, VWA5A, DTWD1, MEX3B, CCNG2, NDUFC1, APOL6, KDM5B, DHRSX, ARPP19, ETFBKMT, THAP10, SLC25A26,
RAB6A, DYM, BRD7P3, ZDHHC20, BBX, TMEM181, TXNDC12, SPRTN, STAMBP, NOP9, PPP1R1C, CRLF3, PPP4R3B, MITF, RARS2, STRAP, POLD3, RMND1, NGEF, GLMN, SCARB2, ATPSCKMT, APTX, SYAP1, TOGARAM1,
CCDC82, RBM34, BECN1, NSDHL, FBXW11, PPP1R2, CTHRC1, NDFIP2, TAX1BP1, MYO5A, AIDA, DNAJB4, VPS41, PKP2, ETFRF1, CYP20A1, EIF4A3, SSR2, HACL1, CHIC2, EXOSC3, DNAAF10, CEP19, C2orf15, CHCHD2,
RRAGC, DIXDC1, UBE2N, DYNC1I2, PPP1R21, JPT1, TMED7-TICAM2, PARS2, BMP2K, DNAJC10, STARD13, ZNF518A, C11orf58, GTF2E2, MED27, PECR, SAP30BP, FEZ2, AP4E1, CLIC4, MRPS9, MKKS, HAUS1, TBC1D9, UMPS,
LMLN, DUSP11, CNTRL, SEC11A, CPSF3, NUDT7, TMED10P1, CFH, CIMAP1C, CAPRIN1, LIMS1, CCT7, SAP18, INTS4, CMTM6, MT1F, PNPLA8, EMC2, MARCKS, PSMD11, FNIP1, RRS1, TXNL4B, GDA, ENPP3,
RPN1, GPN1, ARL15, ELMOD2, CLCN3, PLPP5, ZBTB41, SEC61B, IMP3, NSMCE1, FBXL4, CRBN, IFT81, ORC5, MFAP3, EBNA1BP2, METAP2, MRPS5, SGK3, BCCIP, ZNF93, CBR4, PPIB, TUBA1B, CKAP5,
RAMAC, MID1, AP1S3, CCDC138, NDUFS5, CWC27, PTPN11, LPCAT2, ENOX2, CREBL2, PARN, DDX6, ZNF24, CCDC112, UBE2V2, C6orf141, UGT2B17, ZNF396, DYNC2LI1, ACOX1, ANKRD42, MRFAP1L1, USP45, ADH5, TIMM8B

Set: SARS-dORF6_48Hour_23935999_GSE47962
Study: GSE47962
Link: http://www.ncbi.nlm.nih.gov/geo/query/acc.cgi?acc=GSE47962
